IFI35
Homo sapiens, CM4AI KOLF21J CRISPRi Gene Perturbation Atlas, Harmonizome

Up-regulated genes (210):
ABCA9, ABHD2, ABLIM3, ACVR2A, ADA, ADAM20, ADAM33, ADAMTS3, ADAMTSL5, AKAP14, AP1S3, APLN, APOH, ART1, ASB17, ATP1A4, BMP8B, BPIFB3, BRICD5, C17orf107, C19orf67, C1QTNF8, C2orf80, C8orf48, CAPS,
CBFA2T3, CCR4, CD38, CD86, CFAP61, CFAP97D2, CFI, CIITA, CIMAP1D, CKM, CLDN9, CLEC19A, CNTNAP3C, COPG1, COX7A1, CRHR1, CST3, CSTA, CTSD, CXCL1, CYGB, DAND5, DDC, DDX47, DEFB131B,
DLX1, DNAH2, DND1, DOK2, DRC1, ELMOD2, EPB41, EPPIN, ERVW-1, ETV3L, EZHIP, FAM110B, FAM3D, FAM90A26, FKBP1A, GATA3, GBX1, GFI1B, GH2, GNG8, GOLGA6D, GSC2, H3-5, HIC1, HMGB1,
HSPB9, IDO2, IL18R1, IL2RA, IQCN, IRX1, ITIH2, IZUMO4, KBTBD11, KCNA1, KCNF1, KLHDC1, KNG1, LAMA4, LGALS4, LILRA4, LRRC10B, LRRN4, LTBP2, LY6G6C, MBLAC1, MED9, MEPE, MESP1, MIPOL1,
MMS22L, MNMIP1, MRC1, MUC19, MYEOV, MYO7B, NFIX, NOTCH2NLB, NPR3, NR1H4, NR4A1, NRN1, NRROS, NUTM2A, NWD2, OLFM4, OOSP3, OPTC, OR2A42, OR2T8, OSCAR, OSTN, PADI1, PAX5, PCDHB10,
PCDHGA9, PCDHGB1, PCDHGC5, PGS1, PKP1, PLEKHA3, PLEKHN1, PLIN4, PLSCR5, PNLDC1, PNPLA1, PROKR2, PRRC2C, PRTN3, PSD2, PSMG2, PTGER2, PTGER3, RABGAP1L, RASL10A, RBM46, RGPD3, RGPD4, RIIAD1, RILPL1,
RNASE11, RSPH10B2, S100B, SC5D, SCN11A, SCNN1B, SCRT1, SDS, SEPTIN10, SIGLEC15, SIM2, SIRT4, SLC12A5, SLC25A41, SLC2A9, SLC6A13, SLC6A18, SLITRK3, SMIM22, SNAPC2, SNN, SNTN, SPATA22, SPEF2, SPIB,
SPRN, SRSF2, SULT2A1, SYT5, TACR2, TAL2, TBC1D1, TBX15, TBX20, TDO2, TEX101, TGFB3, THOC2, THSD8, TM4SF20, TMEM100, TMEM91, TOP3B, TOPAZ1, TPH1, TSPAN9, TTR, TUBA3D, TWIST1, UBE3D,
UCP3, VTCN1, VWF, YY2, ZBTB16, ZC3H11C, ZNF596, ZNF620, ZNF787, ZNF804A
